Gene set: CPC004 HA1E 24H-perphenazine-10.0
Species: Homo sapiens
Database: Enrichr library LINCS L1000 Chem Pert
Set type: genes differentially expressed after treatment with a drug or compound
Resource: https://clue.io/

Up-regulated or higher (98):
ZSCAN12, DNAJC9, ABCE1, PMAIP1, HFE, ASGR2, CLPX, RPL18, APOE, AKT3, BLCAP, SLC3A2, ZNF839, CBFA2T2, CBX3, AKR7A3, ACOT9, GPR12, GOLGA2, CDK4, CLASP2, SPINK2, IFT81, RADX, ERG28,
ARHGAP33, NAXD, ARHGAP28, DNASE1L2, ZYX, NOTCH1, APOOL, GNB5, ASPHD1, ALDH1L1, ELP4, CA12, ALOX5AP, FRS2, EP400, GMNN, BATF, CDK2, HLTF, DSG2, CNOT1, GYS1, G3BP2, SSTR3, WSB1,
HDAC6, CTSE, CEP76, CASP6, CD40, HLF, DLGAP1, CHRDL1, ASF1B, EXD3, BRCA2, CA4, MSH6, DPT, SCCPDH, PLS1, PRPF18, DLGAP4, ACOX1, CRK, AIRIM, ZNF329, IMPG1, ZP2, RPL39L,
ASB6, ATXN1, NR4A3, KCNMA1, TMEM50A, PTPRF, GABPB1, ARIH1, LBP, DYRK2, APOC4, FBXW10B, SMC1A, ITGBL1, DGCR6L, HBB, CACYBP, GHR, TRIM13, ATXN2L, ZMYND11, BAZ1B, PTK2B

Down-regulated or lower (55):
- CCND2 (cyclin D2)
- PYY (peptide YY)
- ANKRA2 (ankyrin repeat family A member 2)
- FIRRM (FIGNL1 interacting regulator of recombination and mitosis)
- TSKU (tsukushi, small leucine rich proteoglycan)
- GFI1B (growth factor independent 1B transcriptional repressor)
- FBP2 (fructose-bisphosphatase 2)
- P4HA2 (prolyl 4-hydroxylase subunit alpha 2)
- TMEM97 (transmembrane protein 97)
- APOOL (apolipoprotein O like)
- ACAA2 (acetyl-CoA acyltransferase 2)
- KCND2 (potassium voltage-gated channel subfamily D member 2)
- NEU2 (neuraminidase 2)
- ARID5B (AT-rich interaction domain 5B)
- BMAL1 (basic helix-loop-helix ARNT like 1)
- NOLC1 (nucleolar and coiled-body phosphoprotein 1)
- CETN2 (centrin 2)
- HEY1 (hes related family bHLH transcription factor with YRPW motif 1)
- DTNA (dystrobrevin alpha)
- CERS4 (ceramide synthase 4)
- MCUR1 (mitochondrial calcium uniporter regulator 1)
- AP3D1 (adaptor related protein complex 3 subunit delta 1)
- HAVCR1 (hepatitis A virus cellular receptor 1)
- SLCO5A1 (solute carrier organic anion transporter family member 5A1)
- NPPB (natriuretic peptide B)
- AKT1 (AKT serine/threonine kinase 1)
- CIB2 (calcium and integrin binding family member 2)
- ADAM17 (ADAM metallopeptidase domain 17)
- SPDL1 (spindle apparatus coiled-coil protein 1)
- POLG2 (DNA polymerase gamma 2, accessory subunit)
- AASS (aminoadipate-semialdehyde synthase)
- BCLAF1 (BCL2 associated transcription factor 1)
- GABBR2 (gamma-aminobutyric acid type B receptor subunit 2)
- ARHGDIA (Rho GDP dissociation inhibitor alpha)
- CORIN (corin, serine peptidase)
- CDKN2D (cyclin dependent kinase inhibitor 2D)
- GAPDH (glyceraldehyde-3-phosphate dehydrogenase)
- XBP1 (X-box binding protein 1)
- CD8B (CD8 subunit beta)
- POU3F2 (POU class 3 homeobox 2)
- COX5A (cytochrome c oxidase subunit 5A)
- APC2 (APC regulator of Wnt signaling pathway 2)
- CTBS (chitobiase)
- COPZ1 (coat protein complex I subunit zeta 1)
- RAI14 (retinoic acid induced 14)
- DSN1 (DSN1 component of MIS12 kinetochore complex)
- ODR4 (odr-4 GPCR localization factor homolog)
- DUT (deoxyuridine triphosphatase)
- ME2 (malic enzyme 2)
- KCTD5 (potassium channel tetramerization domain containing 5)
- CCDC81 (coiled-coil domain containing 81)
- ANGPT2 (angiopoietin 2)
- CD7 (CD7 molecule)
- SSBP2 (single stranded DNA binding protein 2)
- RGS2 (regulator of G protein signaling 2)
